Organism: Homo sapiens
Source: Harmonizome dataset Tahoe Therapeutics Tahoe 100M Perturbation Atlas
Set type: drug perturbation
Association: gene-drug perturbation associations by differential expression of gene following drug perturbation
Measurement: gene expression by RNA-seq

Increased expression (100):
- FTH1 (ferritin heavy chain 1)
- SMOC1 (SPARC related modular calcium binding 1)
- EEF2 (eukaryotic translation elongation factor 2)
- AKAP12 (A-kinase anchoring protein 12)
- PM20D1 (peptidase M20 domain containing 1)
- FLNB (filamin B)
- P4HB (prolyl 4-hydroxylase subunit beta)
- PHLDB2 (pleckstrin homology like domain family B member 2)
- AHNAK (AHNAK nucleoprotein)
- SYNE2 (spectrin repeat containing nuclear envelope protein 2)
- MYH9 (myosin heavy chain 9)
- KYNU (kynureninase)
- SAMD4A (sterile alpha motif domain containing 4A)
- SOD2 (superoxide dismutase 2)
- PLEC (plectin)
- DYNC1H1 (dynein cytoplasmic 1 heavy chain 1)
- HSP90AB1 (heat shock protein 90 alpha family class B member 1)
- AGAP1 (ArfGAP with GTPase domain, ankyrin repeat and PH domain 1)
- HIVEP2 (HIVEP zinc finger 2)
- DOCK5 (dedicator of cytokinesis 5)
- FLNA (filamin A)
- FMNL2 (formin like 2)
- CMIP (c-Maf inducing protein)
- SPTBN1 (spectrin beta, non-erythrocytic 1)
- SHANK2 (SH3 and multiple ankyrin repeat domains 2)
- WAC (WW domain containing adaptor with coiled-coil)
- BRD2 (bromodomain containing 2)
- NFAT5 (nuclear factor of activated T cells 5)
- USP36 (ubiquitin specific peptidase 36)
- MCL1 (MCL1 apoptosis regulator, BCL2 family member)
- SFTPA2 (surfactant protein A2)
- STC1 (stanniocalcin 1)
- ITGA2 (integrin subunit alpha 2)
- TAF15 (TATA-box binding protein associated factor 15)
- COPA (coat protein complex I subunit alpha)
- IFIT2 (interferon induced protein with tetratricopeptide repeats 2)
- ASAP2 (ArfGAP with SH3 domain, ankyrin repeat and PH domain 2)
- APLP2 (amyloid beta precursor like protein 2)
- EPAS1 (endothelial PAS domain protein 1)
- MARK3 (microtubule affinity regulating kinase 3)
- PFKFB3 (6-phosphofructo-2-kinase/fructose-2,6-biphosphatase 3)
- ITCH (itchy E3 ubiquitin protein ligase)
- MAP7 (microtubule associated protein 7)
- MACF1 (microtubule actin crosslinking factor 1)
- NDRG1 (N-myc downstream regulated 1)
- EGFR (epidermal growth factor receptor)
- UTRN (utrophin)
- ATXN1 (ataxin 1)
- MAP4K4 (mitogen-activated protein kinase kinase kinase kinase 4)
- FGA (fibrinogen alpha chain)
- RRM2 (ribonucleotide reductase regulatory subunit M2)
- RIGI (RNA sensor RIG-I)
- MYO1E (myosin IE)
- PPP6R3 (protein phosphatase 6 regulatory subunit 3)
- ZSWIM6 (zinc finger SWIM-type containing 6)
- HLA-E (major histocompatibility complex, class I, E)
- TBC1D22A (TBC1 domain family member 22A)
- MSN (moesin)
- HERC4 (HECT and RLD domain containing E3 ubiquitin protein ligase 4)
- ANKRD11 (ankyrin repeat domain 11)
- STAT3 (signal transducer and activator of transcription 3)
- BCAR3 (BCAR3 adaptor protein, NSP family member)
- PRELID2 (PRELI domain containing 2)
- EXT1 (exostosin glycosyltransferase 1)
- TPM3 (tropomyosin 3)
- NEBL (nebulette)
- DOCK4 (dedicator of cytokinesis 4)
- IGFBP3 (insulin like growth factor binding protein 3)
- YLPM1 (YLP motif containing 1)
- HLA-A (major histocompatibility complex, class I, A)
- PRKCA (protein kinase C alpha)
- PSEN1 (presenilin 1)
- KIF1B (kinesin family member 1B)
- SEPTIN9 (septin 9)
- SETX (senataxin)
- UBR5 (ubiquitin protein ligase E3 component n-recognin 5)
- RALGAPA1 (Ral GTPase activating protein catalytic subunit alpha 1)
- GDI2 (GDP dissociation inhibitor 2)
- HMGA2 (high mobility group AT-hook 2)
- YTHDC1 (YTH N6-methyladenosine RNA binding protein C1)
- ZNRF1 (zinc and ring finger 1)
- INTS6 (integrator complex subunit 6)
- PTPRF (protein tyrosine phosphatase receptor type F)
- UBASH3B (ubiquitin associated and SH3 domain containing B)
- TRIP11 (thyroid hormone receptor interactor 11)
- NPAS2 (neuronal PAS domain protein 2)
- CYTH1 (cytohesin 1)
- BAZ2B (bromodomain adjacent to zinc finger domain 2B)
- GABARAPL1 (GABA type A receptor associated protein like 1)
- TMF1 (TATA element modulatory factor 1)
- ANO6 (anoctamin 6)
- GPATCH2L (G-patch domain containing 2 like)
- SNX14 (sorting nexin 14)
- MGAT5 (alpha-1,6-mannosylglycoprotein 6-beta-N-acetylglucosaminyltransferase)
- LRCH3 (leucine rich repeats and calponin homology domain containing 3)
- NUMB (NUMB endocytic adaptor protein)
- CFLAR (CASP8 and FADD like apoptosis regulator)
- CUX1 (cut like homeobox 1)
- SFPQ (splicing factor proline and glutamine rich)
- KRT18 (keratin 18)

Decreased expression (100):
MT2A TMSB10 GAPDH FTL GRAMD1B VIM TFPI2 TXNRD1 RPL23 EIF1 PTMA HSP90AA1 RPS21 PDE4D RPLP1 ACTG1 HSPA5 TM4SF1 RPL35A RPS19 S100A6 RPL19 TPT1 RPS8 SLC38A1
COXFA4L3 HSP90B1 RPL36 ERO1A SEMA3A RBM39 ITGB1 RTN4 RPS29 RPL7 NAMPT CXCL8 RPS27A PABPC1 RPL26 RPL4 SEMA3C ZNF292 RAD21 RPS24 RPL8 RPS25 MYL12B RPL30 ZFAND3
BIRC3 S100A10 RPL9 RPS5 SERF2 RPL34 CYP1B1 RPS23 IER3 RPL5 S100A11 RPL31 PFN1 RACK1 PKM RPS27 YBX3 EIF3H SRGN MYL12A RPS3 BABAM2 QKI ATP5F1E NNMT
RPL36A NQO1 RPS14 PSMC6 MORF4L1 PTP4A1 PDLIM5 RPL38 SLC7A11 RPS20 FNDC3B TFPI RPL37 AP2B1 LMNA RPL28 RPS17 RPS16 RPLP0 RPS12 PFDN2 RPL32 PDIA3 RPLP2 LGALS1

Gene set: Amsacrine_NCI-H2030
Amsacrine perturbation in NCI-H2030 cell line (Tahoe Therapeutics)
